Organism: Homo sapiens
Source: Enrichr library LINCS L1000 Chem Pert
Set type: genes differentially expressed after treatment with a drug or compound
Resource: https://clue.io/

Up-regulated or higher (34):
RREB1, IGF2BP2, MCM3, DNAJC4, AAK1, RPN1, TRMT5, FGF8, PRB1, DLX5, FUBP1, HROB, CD7, KLF3-AS1, PLXNA1, SSTR3, RPL18, REEP4, BAD, SOX11, CASP1, AKT3, CHIC2, PSME2, RPA1,
NPEPL1, PRX, DNTTIP2, KRT8P12, DUSP1, PKLR, DNAH17, SIKE1, PRUNE1

Down-regulated or lower (34):
ADIPOR2 ADRA1A AKTIP ANKRD34C ANO10 ATF1 ATXN10 CCND1 CD3E CDH3 CPA2 CR2 CRISP3 CRK EED EFHD1 FBLN1 FOXM1 FXYD5 HNRNPH3 IDH3G IL16 INPP5D IRF5 MTERF3
NUBP2 ODR4 P4HA2 P4HTM PPWD1 REX1BD RPL39L SMNDC1 SNHG20

Set: CPC006 PC3 6H-BRD-K54256913-10.0
